Silenced gene: ZNF397
Species: Homo sapiens
Database: CM4AI KOLF21J CRISPRi Gene Perturbation Atlas, Harmonizome

Up-regulated genes (272):
AACS, ABCA4, ABHD1, ACE2, ACOT12, ACSM1, ADAMTS2, ADGRE3, ADRB1, AHDC1, AIRE, ALLC, ANKRD46, ANO3, AP3M1, AQP9, ARGFX, ARHGEF5, ASB17, ASB5, ASCL2, ATG5, ATOH1, ATP2B3, B3GNT4,
BCO1, BDKRB1, BHLHA15, BMPR1B, BRF2, BRMS1, BTNL2, C1QTNF1, C9orf50, CA9, CABP7, CASQ2, CBY2, CCDC187, CCDC87, CCDC9B, CCN2, CCNB3, CCR6, CD58, CD8A, CDC20B, CFAP206, CFAP276, CFAP74,
CGA, CGAS, CHRDL2, CIB4, CLCA2, CLEC11A, CLPSL1, CLSTN3, CLUL1, CMKLR1, CNTN6, CPB1, CPZ, CRIPT, CRIPTO, CSH1, CT55, CYP26C1, DAPK2, DCPS, DGCR6, DHDDS, DNAAF1, DND1, DRC5,
EPOP, ETFRF1, EXOC3L1, EZHIP, FABP5, FAM167A, FAM186A, FAR2, FBXL8, FCGR2A, FER1L6, FMO2, FOXA2, FOXI2, FREM2, FRMD7, GABRA6, GABRD, GALNT15, GATA3, GATA6, GDPD1, GIPC3, GJB1, GLIPR1L1,
GOLGA8N, GPR179, GPR26, GPR33, GRAMD1C, GRK7, GUCY2D, GYPE, H1-6, HAPLN3, HBA1, HEPN1, HLX, HMGCLL1, HMGXB4, HNF1B, HS2ST1, IDO2, IL11, IL17B, INKA2, IRX1, ISLR, ISLR2, ITPRIPL1,
IZUMO3, KCNK4, KCNN4, KCNT1, KIAA0586, KLHL14, KLHL6, KLRK1, KRTAP4-9, LAMP3, LASP1NB, LILRB5, LOC124905976, LPO, LRIG2, LRRC43, LRRK2, LYG2, MAB21L3, MAGEA9B, MANSC4, MAP1LC3C, MBD3L1, MCM6, MELTF,
MOGAT3, MOS, MRGPRX3, MROH1, MRPL18, MS4A12, MSLN, MSX1, MYL4, NDP, NECTIN1, NHLRC4, NIBAN3, NOTUM, NPIPA2, NPIPA8, NPIPB15, NR4A3, NRBP2, NRDE2, NRSN1, NT5C1B, NTM, NTSR1, OC90,
OR13A1, OR2A25, PCDH8, PCDHB6, PDCD4, PDF, PIGV, PITX3, PKP1, PLIN1, PPP1R3C, PRB2, PRPH2, PRR15L, PRSS33, PSD2, PTAR1, PTCD1, PTGER3, PTPRC, PURB, RAB7B, RENBP, RFPL2, RGPD3,
RGPD4, RGS20, ROM1, RUFY4, SCGN, SCIN, SERTM2, SH2D6, SHD, SI, SKOR1, SLC10A6, SLC22A7, SLC2A1, SLC31A2, SLC35D4, SLC4A1, SLITRK6, SMG6, SMIM23, SMIM36, SNAPC3, SNRNP48, SP5, SPINT4,
SPSB3, SRARP, SRSF7, SULT2A1, SVEP1, SYNGR4, TAS1R1, TEAD2, TEX19, TGFA, TIGIT, TLCD4, TLX2, TMC2, TMEM236, TMEM255A, TMEM40, TMEM72, TMEM86A, TMEM88, TNFRSF11B, TNFRSF13B, TPBGL, TRHR, TRIM73,
TRMT61A, TRPC4, TRPM5, TSKS, TTC7B, TTYH2, TUBA4B, UBXN10, UCP1, UMAD1, UPK1B, UPK3A, VIPR1, VOPP1, VPREB3, VSIR, WDR38, ZBED6, ZBTB47, ZNF366, ZNF479, ZPBP
